EAF2
Homo sapiens, Harmonizome dataset CM4AI KOLF21J CRISPRi Gene Perturbation Atlas

ELL associated factor 2.  (NCBI Entrez Gene Database, 55840)

Set type: gene perturbation
Association: gene-gene perturbation associations by differential expression of gene A following perturbation of gene B
Measurement: gene expression by RNA-seq

Increased expression (260):
TAS2R5 VSTM2A TMEM191B KCNJ9 BATF GABRA4 SFXN3 GPR20 ROBO2 NOTUM CACNG1 IL5RA PCDHB9 ENTHD1 NRN1 NTRK1 PLVAP COX4I2 HLX CD5 TNFRSF13B LAX1 COLEC10 MS4A4E LCN15
KCNE1 AMPD1 IL17B GGN IL33 GPRC5D IFITM10 PADI1 SDSL HEPN1 NNMT GALP CCDC87 SPAG6 CELA1 CPB1 TTLL2 ACVRL1 MEIKIN GMNC IL2RA ATOH1 DPYSL2 PRR27 FOXP3
HBA2 SPATA31G1 BNC1 SPEM1 RHCG SRGN SPRR2E FMOD PKD2L1 APOBEC3H C10orf53 XKR3 MGAM PLG ELFN2 OR56B2 LY6S CIMIP7 TEX53 PPIAL4H C1orf232 SMIM38 SMIM36 DERPC H1-6
OR52E4 CLEC6A C1QL2 TPTE BHLHA9 ADGRG1 IL5 SLC22A25 KLHDC7B IL31RA IRF8 PTPRH PRR18 GJD2 S100G NDP RNF183 TUBA4B DYNAP LTF BEST3 ASIC3 GPR83 SHC4 IL1RN
OASL KCNH3 MRAP BTNL3 GCGR HMGB4 ZNF541 NXNL1 RGS11 ALDH3A1 SLC25A31 MRLN ZC3H12D MSMP ABCG8 IL27 CASQ1 AQP8 DCT ISL2 SLC6A13 CDH17 ANKS4B PGR PKDREJ
GOLGA6B UBXN10 BPIFB1 FOXE3 ANKRD63 SH2D1B MOS CRYBB3 QRFP EBF3 ESAM DMTN MZB1 ART1 ECM1 MYLK2 CROCC2 POU3F2 AMER3 CMPK2 PPEF2 NANOS3 ITGAL MLC1 CHST5
C20orf144 P2RX1 FOXS1 CD86 CPN2 LAMB4 ITGB3 CPO AGER C8B PLA2G4D COL11A2 P2RX6 UTS2R CEACAM16 ZNF831 SCGB1A1 WNT4 PRR16 DSCAML1 KLHDC8A PPP6C HELLS NAB1 YLPM1
UBA1 DPF2 CNNM1 YEATS2 GIGYF2 SLC24A2 KRABD2 PATJ TLE5 EEF1AKMT1 CLDN4 THNSL2 SRSF12 LEMD3 FAM50B ADAMTS12 LRRC34 HACD2 RPS15A N4BP2L2 RIPK1 PARP9 ORM2 USP34 CKS1B
VMAC PSMB4 GORASP1 GLMP BRCC3 CYB5D1 GNAO1 EVL SIAH3 ACE ANKRD42-DT TOB2 RFT1 ARHGAP9 IRX3 PLEK2 MARCHF10 FAM151A ACSS1 CRYBA1 NKX3-1 MBLAC1 TSLP DPF3 SPTAN1
PIH1D1 NXT1 COL4A4 NACC1 SLC39A7 MTRF1 ATAD1 ADIPOR2 ENO3 SIGIRR GLIS3 IFT20 PPIP5K1 ZNF443 GTPBP8 JRKL SCAMP1 TRABD2A PEX3 ZNF672 C12orf76 GARIN1B RSU1 KDR INTS6
DOC2B ZCCHC10 ADARB1 RABL2B SPMIP2 LRRC37A2 PRKACA CCDC160 PDZK1 ZDHHC16

Decreased expression (129):
THEM6 IQCB1 LCN2 SLC15A2 RAB31 SAP25 LRRC8E HIGD1B ASCL2 SPMIP9 ZBED6 ZNF534 DDX4 RUFY4 ADAM20 AVP ACP7 CHCT1 GGTA1 PDF CCR3 MYBPHL SPAM1 GDNF ASB18
PTGER2 SYCE3 CD177 BTG4 CCDC78 EBF2 HPX ATP2A1 CDH15 REX1BD BMP2 CNPY2 MCCC1 EFCAB10 ACOT8 ABHD12 PGRMC1 PLA2G15 KRABD3 ZNF572 UBE3A QSER1 PEF1 CCBE1 NMI
SNRK KLHL25 CLEC4A LGR5 STX19 ZFPM1 SKP2 TCF4 CHUK TTLL12 RFK ALG5 STEEP1 CFAP61 SLC7A14 REM2 TEDC1 ATF1 ZNF639 PABPC4L SLC44A4 OR52A1 LAYN GRM1 SLC4A11
NADK SLCO1A2 LTB4R SH2D4A LDLRAD2 ZNF69 RCC1 TCEAL3 CISD2 ERVH48-1 PXDNL SNX14 NBPF14 MAP2K2 KLHL13 NKRF REEP1 NECAB2 AQP5 ATG14 SNTB1 GAS6 DEGS2 POLR3F DALRD3
ELN CBFB FLRT1 ARHGAP11B HPD TOR4A TEX30 CAMK1G OAS3 GNRH1 HINT2 MROH1 TMEM87A F2R CDKL1 TMEM132B MAP2K1 PEX39 COPS4 RAPGEF5 CCDC124 ZNF304 NOB1 TOPBP1 HIBCH
PLSCR4 LRFN1 PLEKHA8 ANKAR
